Set: HBEGF-BT20
Species: Homo sapiens
Database: Enrichr library LINCS L1000 Ligand Perturbations
Set type: genes differentially expressed after treatment with a ligand
Resource: https://clue.io/

Up-regulated or higher (157):
DUSP2 CXCL8 EPHA2 MGLL HOMER1 TLCD3A PTPRE TRIB1 CARD10 CYP1B1 YBX3 CD83 SPRY4 GSTT1 HEATR1 TNFAIP8 CEACAM5 TIAM1 DUSP14 ACTN2 MAFF TPM2 UPP1 EGR2 DUSP6
AREG CDC42EP3 DUSP5 LCK NR4A3 TGFBI RAB38 KLF10 EGR3 PLIN2 JUN ATF3 AXL FAM171A1 WWTR1 FOSB SOWAHC NPAS2 WFDC2 COQ8A GDF15 CCN1 SPRR1A GAL SGK1
FABP5 MYH11 SLCO4A1 GSPT1 CAB39 ALCAM HBEGF EIF4A1 FLNA GALNT14 PHLDA2 STK17A TUBB2A TM4SF1 LAMC2 FOSL1 RNF167 NOLC1 TFF3 SPRR3 ID4 LIF TMSB15A ITPR1 PER2
SLC16A6 TFF1 KLF6 JUNB ACTG2 CCL20 S100A2 SEMA3A CSGALNACT1 IER2 F2RL1 CDKN1A DEFB1 IER3 SMURF2 FHL2 MOCOS DNAJB1 DES LGALS3 TIGAR SMAD3 TNNT1 THBS4 DUSP4
PDLIM5 SFN EPHB2 TGFA TIMP1 G0S2 IFI16 ADO SPRY2 NR4A1 NR4A2 MAP2K3 EGR1 TENT5A ID1 SVIL MYC TFPI2 PLAT BAZ1A GEM EIF5A ADORA2B MMP3 ETS2
TCIM PRR7 AKAP12 PTHLH HLA-DQB1 GPRC5A PHLDA1 HMG20B ZFP36 BTG2 TSPYL5 ACTA1 CD55 INHBA FOS TIPARP NR3C1 MYLK C3orf52 CSNK1E ALDH1A3 CCN2 TNFAIP3 CXCL1 SH2B3
MSMB CCND1 CD44 ACTC1 BHLHE40 SEMA3B EMP1

Down-regulated or lower (159):
ABHD4 ABLIM1 ACKR3 ADI1 AGAP1 AHCYL1 AKR1B10 AKR1C3 ALDH2 ANGPT1 AUH BAMBI BLVRB C1QA C1QB CA12 CAMK2N1 CBX1 CD14 CD163 CDC42BPA CLSTN1 CLU COL11A1 COL4A5
COMMD3 CP CTSB CXCL10 CXCL11 CXCL5 DDC DIPK1A DLG1 DMD DNAJA3 EFHD1 EPHX1 F13A1 FBLN1 FCGBP FCGR1BP FGG FN1 FOXG1 FPR1 GABRP GAGE3 GALNT10 GAS6
GATA3 GFAP GGH GJA1 GLUL GRIA2 H2AC6 H2BC12 H3C10 HLA-DQA1 HOXB7 HPGD HSD17B2 IDO1 IGFBP5 IGL IGSF3 IL17RB ITM2B KIF20A LAPTM4B LGALS4 LMO4 LTF MAFB
MAGEA3 MAGEA6 MECOM MEGF9 MFAP3L MGST3 MKKS MKNK1 MLLT3 MTUS1 NCOA2 NDC80 NEAT1 NHERF1 NRCAM NUPR1 PAIP1 PBX1 PDLIM1 PEG10 PEX11A PIK3C2B PLAAT4 PLOD2 PLXNC1
PPIC PRAME PRR15L PTPRF PUF60 RAB29 RAD21 RARRES1 RNASE1 RXRA S100A8 S100A9 SAMSN1 SCARB2 SCGB2A1 SCGB2A2 SCPEP1 SCRG1 SDC1 SELENOP SERPINA1 SGCE SH3BGRL SLC26A2 SLC29A1
SLC2A5 SLC39A14 SLC7A7 SLCO2B1 SMYD3 SPINK1 SPINK2 STAB1 TDO2 TECR TFAP2A TM4SF4 TMEM14A TMT1A TNFSF10 TNFSF4 TNS3 TRIM29 TRPS1 TSC22D3 TSKU TSPAN4 TYMS UCHL1 UFM1
VCAN VGLL4 VPS72 VSIG4 VTCN1 XBP1 XPO7 ZIC1 ZNF395
